MPP1
Homo sapiens, Harmonizome dataset CM4AI KOLF21J CRISPRi Gene Perturbation Atlas

membrane protein, palmitoylated 1, 55kDa. This gene encodes the prototype of the membrane-associated guanylate kinase (MAGUK) family proteins. MAGUKs interact with the cytoskeleton and regulate cell proliferation, signaling pathways, and intercellular junctions. The encoded protein is an extensively palmitoylated membrane phosphoprotein containing a PDZ domain, a Src homology 3 (SH3) motif, and a guanylate kinase domain. This gene product interacts with various cytoskeletal proteins and cell junctional proteins in different tissue and cell types, and may be involved in the regulation of cell shape, hair cell development, neural patterning of the retina, and apico-basal polarity and tumor suppression pathways in non-erythroid cells. Multiple transcript variants encoding different isoforms have been found for this gene. [provided by RefSeq, Oct 2009] (NCBI Entrez Gene Database, 4354)

Set type: gene perturbation
Association: gene-gene perturbation associations by differential expression of gene A following perturbation of gene B
Measurement: gene expression by RNA-seq

Increased expression (264):
NPFFR1, ANKRD53, RBFOX1, CLEC2A, ADAD2, VN1R1, PCDHA7, CEACAM20, C6orf58, IL1A, TSPAN1, CXCR6, TRIM15, HSPA1L, BRDT, PABPC1L2B, GOLGA6C, PNMA8B, FAM161B, DEFB134, TEX101, DNAAF8, DAPL1, CCDC198, ADAM7,
GUCY2F, NRN1, SLC22A16, MS4A4A, SLCO1B3, XPNPEP2, CELF3, SIX6, FAM167A, ZACN, INHBB, USP26, FAM180B, FGD2, FOLR1, RNF17, HEATR9, GLUD2, PNCK, RFX6, DEFB124, TMEM217, SLC28A3, CRIP1, CRYGC,
CRYGA, PTK6, AVP, LGALS2, CTPS1, F7, TRPV2, NDST4, SLC35G5, OR2B3, GJA10, WT1, AIFM3, DSG3, OLIG1, ASPA, ARSF, TNFAIP3, MYO1G, INSYN1, DERPC, STING1, GIPC3, PTH1R, BEND4,
CLDN16, ASB11, KRT82, TMPRSS7, LOC107986837, ASDURF, MAP3K4-AS1, PLAAT2, PVALEF, CLEC20A, SEPTIN12, CFAP107, DNAAF6, TEX13C, RTL5, JAML, PLPP4, RTL9, TRIM31, PRDM7, CSAG1, PDE1B, SCRT2, ZIC4, CYP3A4,
C7, LIX1, OR8D4, MAG, DAO, VIT, TBX3, OR2L2, PIWIL1, MS4A3, GDF6, HAL, GPR132, TIMD4, PGA5, C9, GSC, S100G, CDK5R2, NKX2-1, ZAP70, EDN2, CGB2, CD177, ACSM4,
PTGDR, GLG1, SUN3, C2CD4B, C5AR2, CARD9, MAEL, EPX, PCDHGA3, PAGE2B, AMER3, SLITRK1, PXT1, POU2AF1, PAGE4, ADAM2, GRIN1, TNR, KLHL7, KCNK9, AQP6, DEFB107B, PWWP2A, IL17REL, CTAGE4,
LCN1, P2RX7, PLA2G4E, CMTM5, HSPB9, GOLGA6A, PRSS54, DSC1, ITPKA, NFE2, SUCO, PRTN3, MYF5, AMIGO3, CD22, TWIST1, DND1, GPT, MRPS9, CCDC87, TMEM132C, CENPE, MEIS1, GCNT3, PMP2,
LDHC, SPINT4, ZNF648, CD80, GRAPL, CHI3L1, ASTL, DEFA6, SAMD9, BPIFC, CHIT1, COLEC10, OR10G7, TMEM88, FOXG1, PRH2, TYMP, CBX4, PLCB2, RIPK1, ZNF22, INPP5J, ENKD1, CYB5D2, ICOSLG,
RACGAP1, CENPN, VPS18, NISCH, ELK4, ERGIC1, ZNF34, ZNF84, EIF3F, TMEM147, ANKRD6, CRISPLD1, PSMA6, TOP2A, XKRX, MYOZ1, KCNA5, PRSS51, UBE2L5, CA7, NDE1, TRAPPC11, EFCAB14, COL17A1, SLCO2B1,
ZNF585B, C1orf87, IFIT1B, PEX19, EIF2AK4, A4GALT, GOLPH3L, MED21, CDC73, THOC2, TNFRSF10A, C12orf56, BORA, ENTREP1, SETDB1, VPS13D, AASDHPPT, ATG10, LENG1, CD79B, TBC1D2B, ZNF319, PDGFC, USP53, NSF,
CHKB, MAP1B, QPRT, ZNF879, DDX25, RNF220, VAMP4, DNAJC5, RIN2, CHIC1, ATP23, PRELID3B, BLCAP, TMEM132A

Decreased expression (153):
GRAMD2A, PNMT, NTMT2, ADAMTS15, FCRL5, CELA1, HSD3B7, LBHD1, LAMP5, ZNF616, PHF21B, HACD1, GAL3ST4, ZNF536, FRY, BEST2, CLEC6A, CXCR5, ELF3, IL11RA, MAP3K7CL, BRCA1, ZNF717, SLC16A8, MYRF,
GPAT2, NR4A2, RASGRF1, EYA4, ASCL5, TNS2, MST1R, RGPD6, RPS8, CYS1, THSD8, GFY, CSMD3, KLK4, BUD23, ITGB7, DCTN4, GBA1, RBM24, CLEC4A, C20orf144, FBXO11, RASA4, ENTPD3, IL40,
SDS, LAMB3, CASQ1, MEIS2, C20orf203, RPL38, DUOX1, PSMA4, SNRNP27, DRC3, POMGNT1, AR, PLXNA2, RIF1, PPM1A, LRRC37A2, RYR2, EGR1, C12orf60, MTMR1, CCDC50, PGPEP1, SOWAHC, IGSF10, IBA57,
BCAS2, MCTS1, PTGR2, ACSS1, KRABD2, RBBP4, EP300, TTLL5, AKAP14, DPEP1, TMEM237, RDH12, KCNA3, CYGB, FAM110D, ZNF837, HARBI1, COL10A1, HSP90AA1, DACT1, MRAS, AACS, CALML4, HYPK, UPF2,
DARS1, GREB1, MLST8, BBC3, EMD, DSCC1, SEPTIN8, POLR3GL, ROBO3, AFTPH, POLA1, AGAP3, SCG5, SLC60A1, DDX60, HELLS, DNASE1, BICDL2, NAP1L2, NTNG2, CD4, NT5C2, FREM3, CEP250, PLCZ1,
RASSF6, RGS22, CELA2B, CD200R1L, KCNJ2, SELENOF, MOB4, MYB, PILRA, C8orf33, ABCB7, KCNIP1, GNG4, POLA2, NSG1, MCM3, VAMP2, ASAH1, CAMSAP1, CCDC43, MEST, RSU1, ADGRL2, IKZF2, GABRR3,
ADPRH, LDHD, UBR5
